Integrated Motif Activity Factors GSE104537 8
Homo sapiens, Enrichr library RNAseq Automatic GEO Signatures Human

Study: GSE104537
Set type: genes differentially expressed between conditions of a GEO RNA-seq study

Up-regulated or higher (250):
ABCB10, ACTBP11, ADA, ADAM9, ADGRG6, AGRN, AKIRIN1, AMOTL2, ANKRD1, ANXA2, ANXA2P1, AP2A1, AP2A2, APH1B, AREL1, ARFGAP2, ARHGEF18, ARID3A, ARL8A, ARPC1A, ARSJ, ASB6, ATG10, ATG4D, ATP5MC2,
ATP6V0C, B3GALT6, B4GALT3, BAP1, BICD2, BRPF3, BRSK1, BRWD3, C8orf58, CAB39, CBL, CCAR2, CDC42EP1, CDK13, CDKN1A, CEMIP2, CENPBD2P, CERK, CHST3, CLDN12, CLTB, COL8A1, CORO2B, CSDE1, CSNK1E,
CTD-2583A14.10, CTIF, DDA1, DENND6A, DESI1, DKK2, DLG4, DNM1, DOCK5, DVL1, EEF1A1P11, ENTPD4, EPHA2, EPN1, FAM171B, FAM20B, FAM234B, FARP2, FBLN2, FBRS, FDXR, FO538757.1, FOXC2, FOXJ2, FSCN1,
FSTL3, FXR2, GALNT1, GAS2L1, GBA2, GDI1, GID8, GLI1, GLYR1, GMEB2, GNA11, GOLGA2P7, GRIPAP1, GXYLT1, HCCS, HDAC6, HDAC7, HERPUD2, HIC2, HIF1AN, HOXA10, HOXA9, HOXC4, HOXC6, HOXC8,
HOXC9, IER5L, IGF2BP2, IKZF2, IRF3, KCTD15, KHNYN, KIAA2013, KIF26B, KLC2, KLHL17, KMT2B, LCAT, LCLAT1, LDB1, LEMD2, LETM2, LPP, LRCH4, LSM12P1, LY6K, MAPK8IP3, MARCKSL1, MARK2, MC1R,
MCL1, MCRIP1, MDC1, MEIS3, MEX3D, MMP24OS, MRPL48, MTMR9, MUS81, MYL12B, NAB2, NAF1, NARF, NCOR1, NECAB3, NIPA1, NR2F6, NRP2, NSFL1C, NXPE3, P4HA1, PAGR1, PCGF3, PDXP, PEDS1,
PGF, PIDD1, PLAGL2, PLCG1, POLR1F, PORCN, PPDPF, PPP2R2A, PRKAR2A, PRKCA, PROSER3, PRR12, PRR15, PTK2, PTK7, PTPRU, PTS, PUDP, RAB40C, RBM8A, RCE1, RELA, REXO1, RGPD5, RIPOR1,
RITA1, RNF40, RP11-411B6.6, RP3-461F17.3, RPL9, RRM2B, RSPO3, RTEL1-TNFRSF6B, RUFY2, SALL2, SATB2, SCAF1, SCARF2, SECISBP2, SF1, SGPL1, SLC16A6, SLC29A4, SLC2A1, SLC9A6, SLX4, SMAP2, SMG1P2, SNX4, SPATA2L,
SPATS2L, ST3GAL3, STARD3NL, SUDS3, SYNGAP1, TADA2A, TAF10, TAF9B, TAOK2, TGIF2, TLNRD1, TMCC2, TMEM120B, TMEM134, TMSB10, TMUB1, TNFRSF9, TNRC6A, TYMP, UBE2J2, UBE2O, UBE2V1, UBE2V2, UBXN2A, UHMK1,
ULK1, URM1, USP46, VASH1, VPS33A, WDR73, WRNIP1, ZBTB17, ZBTB34, ZC3H7B, ZCCHC10, ZCCHC3, ZNF211, ZNF24, ZNF254, ZNF444, ZNF473, ZNF629, ZNF680, ZNF710, ZNF721, ZNF775, ZNF865, ZNF91, ZSCAN2

Down-regulated or lower (250):
NDUFA10 MAPK1IP1L SELENOF SP110 SNX16 TXNDC5 SYNE2 TMEM60 PDCD6IP ASS1 UQCRFS1 NXT2 SERPINB1 GFM2 ZHX1 UBXN2B GATD3 KLHL5 PRKACA NIT2 CNTD1 EMC4 NUS1 RNF6 TECPR2
SIRAL1 SMAD2 UGT1A7 SLC30A4 METTL22 COQ6 LRP1 LY75 SLC71A2 MTRF1L METTL9 CTD-2545G14.7 PGRMC1 SF3B5 SOD2 SGK1 MED31 APOL3 SPECC1L-ADORA2A TYW1 RNF145 AIDA G3BP2 SERPINB6 PSEN1
ACO1 CACNB4 LLPH TMED7 CD99 HIBCH LRRC34 SRI PRCP ATP6V0D1 PRDX6 NUP54 USP22 FRRS1 EXT2 ALDH9A1 ZFYVE21 NNT LAP3 CD226 TMEM258 TLR3 ZMAT2 AGGF1 MDH1
LAMA3 CYP51A1 AP2S1 GUSBP5 ATP5F1A MED30 TGFBR1 FAM133A ANKEF1 GAB1 ETFA INPP4A ZNF883 ECHS1 APOL6 BNIP2 DCPH1 AIP COX16 LGALS3BP WTAP FBXW2 AC068533.7 SDCBP APP
PPP1R11 TBC1D9 TLK1 TIGD1 TTC3P1 NUCB1 RALBP1 NAA35 PDIA6 TYW1B DUSP22 HECTD1 CASD1 ZMPSTE24 LY75-CD302 SAV1 MOXD1 ANXA4 NDUFAF1 MARCHF1 LINC00933 TM9SF2 TMEM243 GPR37 DHX33
CNPPD1 PLPPR4 RNASET2 TNFRSF1B CMKLR1 DGLUCY PSMG2 RBBP7 HS2ST1 SEM1 CCNDBP1 PRPSAP1 MLLT3 MGST3 OSBPL1A AKAP19 ELF2 SEC11A DNM1L PAIP2 SLC71A1 ISY1 EDEM2 LPCAT3 ARF3
HSPE1-MOB4 HDAC10 CDV3 SNX3 PCMT1 DLD TMEM67 CHRDL1 NEK4 HMGN4 TMEM182 UQCRQ GCSHP5 SGSH FCGRT ACSL3 TFAM NUP37 TMX2-CTNND1 PGAP1 COPS9 C1R SLC25A43 AP5M1 DALRD3
MTMR6 MAGT1 RBBP9 THEMIS2 DOLPP1 SHMT1 TMEM167A HTR2A CA5B GFPT2 SATB1 ZDHHC23 IFTAP CFAP20 TM7SF3 MRPL1 ABCA1 SEC22C HMGCR CARD6 SC5D SRPRA PLEKHM2 MYCBP2 ELOC
RAB6A PRNP PRXL2C C1orf174 C1S NETO2 DNAJB6 C14orf119 NID2 CREB3 YY2 LAMTOR3 CRLS1 IFT57 AGAP4 MOB1A H1-2 ERAP1 SPTLC3 TMEM218 CD151 PCDHGA2 HIBADH STYX BIVM
EXTL2 NFIB PGM1 SIKE1 LSM5 ACACA MARCHF8 RPF1 HEBP2 DNPEP CLCA2 EMP2 MTCH2 GMPS RRAGC CD59 PXMP2 KIF21A PTGES3 PXK PPIC TOR1AIP2 TMX4 MAT2B IRAK1BP1
